# Lidocaine (hydrochloride)_NCI-H1573

Organism: Homo sapiens
Source: Harmonizome dataset Tahoe Therapeutics Tahoe 100M Perturbation Atlas
Set type: drug perturbation
Association: gene-drug perturbation associations by differential expression of gene following drug perturbation
Measurement: gene expression by RNA-seq

Lidocaine (hydrochloride) perturbation in NCI-H1573 cell line (Tahoe Therapeutics)

Increased expression (100):
EGFR, LOC112694756, GRAMD1B, SLTM, ELL2, MCL1, PITPNC1, PDE4D, CEMIP, SEMA3C, PM20D1, THSD4, AGO2, TBC1D22A, GAPDH, SHANK2, DOCK5, DSCAM, INTS6, SAMD4A, ARIH1, PLEC, SPAG9, MYOF, ABL2,
RUNX1, TOP1, BCAR3, MAP7, HSPA8, MYH9, SMAD3, HSP90AA1, HOMER1, HIVEP2, CXCL8, MT2A, CSNK1A1, VCL, CES1, HSP90AB1, IMMP2L, MAP4K4, KCNMA1, BMP6, DOCK1, MCTP1, GPHN, NABP1, NFKB1,
ATP11A, USP34, EPAS1, CYP24A1, ZSWIM6, TRAPPC9, SMYD3, ITGA2, CAPZA2, DYNC1H1, NR3C1, NEDD4L, HERC4, SIPA1L1, TNFAIP8, ERRFI1, IRS2, RNF213, RAD51B, EXT1, FZR1, ANXA2, MYO1E, KIAA1217, RALGAPA1,
NAP1L1, ATP1B3, IGF1R, PPP6R3, FNDC3A, VPS13B, SLC38A2, RPL3, STAT1, RAB7A, TSC22D2, MACF1, GLS2, ZC3H12B, BMAL2, PHLDA1, MAP2K1, SIK3, CUL4A, TRIP12, NAMPT, BABAM2, JMJD1C, RPLP0, EFNA5

Decreased expression (100):
- ERO1A (endoplasmic reticulum oxidoreductase 1 alpha)
- TMSB10 (thymosin beta 10)
- NDRG1 (N-myc downstream regulated 1)
- ASPH (aspartate beta-hydroxylase)
- PTMA (prothymosin alpha)
- RAB27B (RAB27B, member RAS oncogene family)
- CEACAM5 (CEA cell adhesion molecule 5)
- ZMYND8 (zinc finger MYND-type containing 8)
- FTL (ferritin light chain)
- ACTG1 (actin gamma 1)
- CST3 (cystatin C)
- IGFBP3 (insulin like growth factor binding protein 3)
- FAM13A (family with sequence similarity 13 member A)
- TXNRD1 (thioredoxin reductase 1)
- TMEM165 (transmembrane protein 165)
- GFPT1 (glutamine--fructose-6-phosphate transaminase 1)
- MYL12A (myosin light chain 12A)
- LMO7 (LIM domain 7)
- HSPA5 (heat shock protein family A (Hsp70) member 5)
- S100A6 (S100 calcium binding protein A6)
- RIN2 (Ras and Rab interactor 2)
- SEC61G (SEC61 translocon subunit gamma)
- HSP90B1 (heat shock protein 90 beta family member 1)
- HMGA1 (high mobility group AT-hook 1)
- AKR1C1 (aldo-keto reductase family 1 member C1)
- GNPDA1 (glucosamine-6-phosphate deaminase 1)
- ARHGAP32 (Rho GTPase activating protein 32)
- RAPGEF2 (Rap guanine nucleotide exchange factor 2)
- S100A10 (S100 calcium binding protein A10)
- PATJ (PATJ crumbs cell polarity complex component)
- CD55 (CD55 molecule (Cromer blood group))
- BRWD1 (bromodomain and WD repeat domain containing 1)
- PTPN12 (protein tyrosine phosphatase non-receptor type 12)
- P4HB (prolyl 4-hydroxylase subunit beta)
- DSG2 (desmoglein 2)
- BMP7 (bone morphogenetic protein 7)
- EGR1 (early growth response 1)
- WASF2 (WASP family member 2)
- ADGRF1 (adhesion G protein-coupled receptor F1)
- HDLBP (high density lipoprotein binding protein)
- SCD (stearoyl-CoA desaturase)
- AGR2 (anterior gradient 2, protein disulphide isomerase family member)
- SPIRE1 (spire type actin nucleation factor 1)
- SEC31A (SEC31 homolog A, COPII component)
- SRP54 (signal recognition particle 54)
- GARS1 (glycyl-tRNA synthetase 1)
- KRT19 (keratin 19)
- KRT18 (keratin 18)
- ATP1B1 (ATPase Na+/K+ transporting subunit beta 1)
- FTH1 (ferritin heavy chain 1)
- SLC38A1 (solute carrier family 38 member 1)
- PDIA3 (protein disulfide isomerase family A member 3)
- CAV2 (caveolin 2)
- P4HA1 (prolyl 4-hydroxylase subunit alpha 1)
- TPD52 (tumor protein D52)
- LRRFIP1 (LRR binding FLII interacting protein 1)
- CAMTA1 (calmodulin binding transcription activator 1)
- PERP (p53 apoptosis effector related to PMP22)
- RAB1A (RAB1A, member RAS oncogene family)
- MMAB (metabolism of cobalamin associated B)
- SLMAP (sarcolemma associated protein)
- ESRP1 (epithelial splicing regulatory protein 1)
- PDIA6 (protein disulfide isomerase family A member 6)
- DSPP (dentin sialophosphoprotein)
- PDE8A (phosphodiesterase 8A)
- HLA-B (major histocompatibility complex, class I, B)
- CCNY (cyclin Y)
- RAB10 (RAB10, member RAS oncogene family)
- LMAN1 (lectin, mannose binding 1)
- B2M (beta-2-microglobulin)
- ENO2 (enolase 2)
- PKP2 (plakophilin 2)
- LAMB3 (laminin subunit beta 3)
- ANKHD1 (ankyrin repeat and KH domain containing 1)
- RIOK3 (RIO kinase 3)
- S100A11 (S100 calcium binding protein A11)
- CANX (calnexin)
- SREBF2 (sterol regulatory element binding transcription factor 2)
- TJP2 (tight junction protein 2)
- PARD3 (par-3 family cell polarity regulator)
- CP (ceruloplasmin)
- KPNB1 (karyopherin subunit beta 1)
- KDM5B (lysine demethylase 5B)
- IFNGR2 (interferon gamma receptor 2)
- RSF1 (remodeling and spacing factor 1)
- SCEL (sciellin)
- CPNE8 (copine 8)
- NIBAN1 (niban apoptosis regulator 1)
- IARS1 (isoleucyl-tRNA synthetase 1)
- ACBD3 (acyl-CoA binding domain containing 3)
- MAP3K5 (mitogen-activated protein kinase kinase kinase 5)
- GALNT3 (polypeptide N-acetylgalactosaminyltransferase 3)
- NCOA3 (nuclear receptor coactivator 3)
- S100A9 (S100 calcium binding protein A9)
- RNF217 (ring finger protein 217)
- STC2 (stanniocalcin 2)
- ARF4 (ARF GTPase 4)
- ZMYM2 (zinc finger MYM-type containing 2)
- RBPJ (recombination signal binding protein for immunoglobulin kappa J region)
- SEPTIN2 (septin 2)
